Penfluridol_NCI-H2030
Homo sapiens, Harmonizome dataset Tahoe Therapeutics Tahoe 100M Perturbation Atlas

Penfluridol perturbation in NCI-H2030 cell line (Tahoe Therapeutics)

Set type: drug perturbation
Association: gene-drug perturbation associations by differential expression of gene following drug perturbation
Measurement: gene expression by RNA-seq

Increased expression (100):
- GRAMD1B (GRAM domain containing 1B)
- PM20D1 (peptidase M20 domain containing 1)
- PDE4D (phosphodiesterase 4D)
- TXNRD1 (thioredoxin reductase 1)
- HSP90AB1 (heat shock protein 90 alpha family class B member 1)
- NPM1 (nucleophosmin 1)
- ASPH (aspartate beta-hydroxylase)
- TM4SF1 (transmembrane 4 L six family member 1)
- WWOX (WW domain containing oxidoreductase)
- SEMA3C (semaphorin 3C)
- HSP90AA1 (heat shock protein 90 alpha family class A member 1)
- TOP2A (DNA topoisomerase II alpha)
- HSPA8 (heat shock protein family A (Hsp70) member 8)
- EEF1A1 (eukaryotic translation elongation factor 1 alpha 1)
- PPP3CA (protein phosphatase 3 catalytic subunit alpha)
- ERRFI1 (ERBB receptor feedback inhibitor 1)
- AHR (aryl hydrocarbon receptor)
- BICC1 (BicC family RNA binding protein 1)
- HNRNPA2B1 (heterogeneous nuclear ribonucleoprotein A2/B1)
- HDAC9 (histone deacetylase 9)
- RPL4 (ribosomal protein L4)
- NAMPT (nicotinamide phosphoribosyltransferase)
- TFPI2 (tissue factor pathway inhibitor 2)
- SLC38A2 (solute carrier family 38 member 2)
- CENPF (centromere protein F)
- DYNC1H1 (dynein cytoplasmic 1 heavy chain 1)
- ECT2 (epithelial cell transforming 2)
- BIRC3 (baculoviral IAP repeat containing 3)
- EFNA5 (ephrin A5)
- FGB (fibrinogen beta chain)
- RTN4 (reticulon 4)
- SPTBN1 (spectrin beta, non-erythrocytic 1)
- NQO1 (NAD(P)H quinone dehydrogenase 1)
- PRKDC (protein kinase, DNA-activated, catalytic subunit)
- RAD21 (RAD21 cohesin complex component)
- TBC1D5 (TBC1 domain family member 5)
- IGF1R (insulin like growth factor 1 receptor)
- RRM2 (ribonucleotide reductase regulatory subunit M2)
- EDIL3 (EGF like and discoidin domains 3)
- MKI67 (marker of proliferation Ki-67)
- CANX (calnexin)
- TTC28 (tetratricopeptide repeat domain 28)
- RAD51B (RAD51 paralog B)
- ARHGEF12 (Rho guanine nucleotide exchange factor 12)
- DNAJC5 (DnaJ heat shock protein family (Hsp40) member C5)
- TNPO1 (transportin 1)
- WDR43 (WD repeat domain 43)
- MYH9 (myosin heavy chain 9)
- ANKRD28 (ankyrin repeat domain 28)
- HSPD1 (heat shock protein family D (Hsp60) member 1)
- FGG (fibrinogen gamma chain)
- LANCL1 (LanC like glutathione S-transferase 1)
- PABPC1 (poly(A) binding protein cytoplasmic 1)
- CYRIB (CYFIP related Rac1 interactor B)
- DLGAP5 (DLG associated protein 5)
- NFE2L2 (NFE2 like bZIP transcription factor 2)
- ANLN (anillin, actin binding protein)
- STAT1 (signal transducer and activator of transcription 1)
- MBNL1 (muscleblind like splicing regulator 1)
- HMGB2 (high mobility group box 2)
- GLIS3 (GLIS family zinc finger 3)
- AATF (apoptosis antagonizing transcription factor)
- RPL7 (ribosomal protein L7)
- GNAI1 (G protein subunit alpha i1)
- SYNCRIP (synaptotagmin binding cytoplasmic RNA interacting protein)
- HNRNPA1 (heterogeneous nuclear ribonucleoprotein A1)
- TPX2 (TPX2 microtubule nucleation factor)
- ITGB1 (integrin subunit beta 1)
- SPIDR (scaffold protein involved in DNA repair)
- DDAH1 (dimethylarginine dimethylaminohydrolase 1)
- SEMA3A (semaphorin 3A)
- NCEH1 (neutral cholesterol ester hydrolase 1)
- PTMA (prothymosin alpha)
- MEMO1 (mediator of cell motility 1)
- TPM3 (tropomyosin 3)
- SP3 (Sp3 transcription factor)
- NTN4 (netrin 4)
- XRCC6 (X-ray repair cross complementing 6)
- APP (amyloid beta precursor protein)
- BZW1 (basic leucine zipper and W2 domains 1)
- EIF3H (eukaryotic translation initiation factor 3 subunit H)
- WDPCP (WD repeat containing planar cell polarity effector)
- RPS12 (ribosomal protein S12)
- ARID1B (AT-rich interaction domain 1B)
- RPS7 (ribosomal protein S7)
- BIRC2 (baculoviral IAP repeat containing 2)
- RPTOR (regulatory associated protein of MTOR complex 1)
- LRMDA (leucine rich melanocyte differentiation associated)
- SLC7A11 (solute carrier family 7 member 11)
- FAF1 (Fas associated factor 1)
- DST (dystonin)
- ENAH (ENAH actin regulator)
- EIF4A1 (eukaryotic translation initiation factor 4A1)
- PTGES3 (prostaglandin E synthase 3)
- RPL3 (ribosomal protein L3)
- MIS18BP1 (MIS18 binding protein 1)
- HNRNPU (heterogeneous nuclear ribonucleoprotein U)
- CMC2 (C-X9-C motif containing 2)
- HNRNPH1 (heterogeneous nuclear ribonucleoprotein H1)
- GULP1 (GULP PTB domain containing engulfment adaptor 1)

Decreased expression (100):
MT2A, GAPDH, ERO1A, VIM, IGF2, IGFBP3, TMSB10, P4HB, ACTG1, FTL, PYGL, POTEF, FTH1, HLA-B, FLNB, PLOD2, S100A6, PITPNC1, FMNL2, IER3, NDRG1, THSD4, CMIP, RBM25, ARIH1,
LOC102724023, HLA-A, PDIA3, DOCK4, WAC, IL6, HSP90B1, PKM, EGFR, RAB1A, ARHGAP26, FNDC3B, EIF1, RAB7A, COPA, IGFBP4, SERPINE2, ZNF207, MAP1LC3B, S100A10, ITCH, SMURF2, UGCG, RPS8, RPL35A,
GLG1, NFAT5, GPRC5A, CALM1, KDM5B, COXFA4L3, KTN1, POLR2A, SAMD4A, SHANK2, NOP58, PFN1, EGR1, MYO1E, ACTN1, RPLP1, RABGEF1, ABL2, LDHA, RBM39, CD99, RPS6, ANKRD11, MT1X, HSPA5,
EPAS1, PARD3, MARCKS, RICTOR, PHLDB2, BASP1, RPL31, ARID4B, USP36, RPL23, PTPRJ, TRIO, FOSB, TPT1, SEC31A, BAIAP2L1, TPM4, SRP54, TANC2, HMGA1, DHRSX, MLLT10, GOLGA4, HM13, TRA2A
